# Effective Initiating Self-Renewal Evasion GSE136204 1

Organism: Homo sapiens
Source: Enrichr library RNAseq Automatic GEO Signatures Human
Set type: genes differentially expressed between conditions of a GEO RNA-seq study

Up-regulated or higher (250):
TPP1, CD53, SLIT3, ABHD4, FCGR2A, TRANK1, CST3, CDK18, PLA2G15, F11R, HLA-DRB5, ADAMTSL4, ITGAM, LGALS3, ALDH3B1, VIM, HLA-DRB1, ANO8, SMPD1, HLA-A, PAX8, FCGR2C, LRPAP1, MROH1, ABAT,
TREML2, FSCN1, RAB37, ACSS2, SERPINE2, MTUS1, RNASE1, SLC9D1, MAML2, PGPEP1, VWA5A, RDH11, IFI30, FGD3, RAB7B, CCDC69, CERCAM, AOAH, C2, RGS18, OSCAR, ECM1, CD48, PLD3, ITGAL,
LINC03040, FCER2, TPSAB1, SLC66A3, DNASE2, YPEL5, PROS1, C3, KCNQ1, COL9A2, HLA-C, TESK2, TMEM105, CREG1, OPTN, GGT1, CPQ, MARCO, ORAI3, SDS, NLRP1, CFD, CR1, SAT1, AGTRAP,
LRRC25, DNASE1L1, ATP6AP1, HLA-B, MSMO1, SIRPB2, SLC44A2, TMOD2, SIGLEC1, SERPINA1, HEG1, COLQ, ITGA7, B2M, PLOD3, ARSD, HNRNPLL, IDUA, SMIM3, QSOX1, FTH1, TNFAIP2, FCGR2B, MS4A7, CAPG,
ADAM9, CRISPLD2, ACVR1, LITAF, HNMT, SH3PXD2B, BPI, ARRDC3, AGRN, SCD, CES1, EPAS1, CSF3R, CRTAP, GMPR, HEXA, HSPG2, HLA-DRA, GNS, NCSTN, PSAP, P2RX1, ZBTB4, PAPLN, TCIRG1,
LAT, FCER1G, GPCPD1, HCK, MEGF8, SLFN5, MYO1G, DUSP10, FUCA1, TDRD9, MFGE8, AGO4, FAM234A, SELPLG, ATG16L2, LYZ, HLA-DMA, LY86, FTL, ERLIN2, MAN2A2, HSPA7, TIMP1, ITGB2, TRIM38,
QPRT, NUCB1, CCPG1, STAT2, P2RX4, H1-0, EVI2B, DENND1C, GNG7, CD209, GRN, PBXIP1, SYNGR2, IFI6, MFAP4, ARID5B, ADA2, FCGRT, MAN2B2, FAM114A1, MMP2, RABAC1, P2RX7, KREMEN1, GPNMB,
ANXA1, BMF, COL6A1, MERTK, WBP2, RALGAPA2, HLA-E, TBC1D8, PLBD2, HMGCL, ARHGEF40, CD74, HEXB, KIAA0319L, SUN2, IFI16, PPARG, EMILIN2, SLC16A9, KIAA0513, FBXO32, C1QA, NAGK, GAA, CD68,
NPC2, EVI2A, GSN, MRC2, ARHGEF3, ADGRE1, ITGB1, TPST1, CTSZ, CYP4F12, PAQR8, LOC102723475, WIPI1, LRP10, NRP2, CTSD, ABTB1, SLC39A11, HELZ2, ST3GAL5, GLB1, CTSS, PTGS1, HLA-H, DPYSL3,
CCDC9B, CYBRD1, RNASE6, CTSO, TOM1L2, STARD5, LDLRAD4, DCT, PREX1, CD4, PIM1, GIPR, DLK1, SREBF2, SLC26A11, UBA7, MS4A4A, CTSB, DPEP2, DOCK6, SIGLEC17P, CALCOCO1, ITM2B, CTSH, LAMB3

Down-regulated or lower (250):
PTDSS1, NFKB1, USP1, SRSF1, SKA3, CHAF1A, PER2, GFM1, NVL, PSMC2, PPAT, SFPQ, UCHL5, DDA1, USP10, TOE1, INTS13, POFUT1, AATF, POLR2A, TRMT6, WRNIP1, TBC1D24, RCC1, ELAVL1,
BZW1, SOD1, KBTBD8, LDHA, TLE5, DCUN1D1, DKC1, SF3A1, DDX18, RAD23B, ANKRD52, CCND2, SYNCRIP, CDC25A, RIOK1, HSPH1, TTC27, ARHGDIA, FH, TFB2M, NOL11, NOC2L, TFAM, HDAC2, KPNA3,
TIMM8A, MCUR1, NIFK, RFC2, CCT6A, PSME3, CDC6, SEPHS1, TXLNG, LRPPRC, OLA1, HSPD1, FTO, NKRF, WDR43, GRWD1, EIF2S1, RAD51C, NSUN2, ERVK3-1, PTBP1, MRPL51, STIP1, SUPT16H, IMPDH2,
SMARCC1, METAP2, ZFP91, DNAJC9, CCT4, MTDH, PRPF38A, KCTD15, MTA2, EXOSC3, MSH2, NOM1, NDUFS5, MRPL47, SET, DNAJA1, PTP4A2, GBE1, NUP133, SAPCD2, MLLT1, DLX1, PHF14, NOC3L, MRPS10,
GMPS, CASP3, EP400, CYB5D1, SPATA13, ISCA1, CCT2, URB2, SERBP1, H2AZ1, SSB, BCLAF1, RFC3, RBM12, POLR2E, OBI1, TMPO, TSLIG3B, PDSS1, HNRNPH1, SGTA, PSMA2, PARN, CYCS, SLC39A14,
CAPRIN1, NUFIP1, TATDN2, UTP14A, TSPAN18, MRPL39, MATR3, PDHA1, GINS1, HMGB3, CHCHD3, API5, CSE1L, LSG1, TRMT112, STAU1, ZWILCH, CDC20, RCC2, TCF3, CHML, MBD3, WDR36, NUP153, IL6R,
LDHAP7, RPF2, BEND3, SNRNP40, CSTF2, ANP32A, HSP90AB2P, TSN, STARD7, METTL2B, SRSF3, PPP2CA, KPNB1, HSPA8, FERMT1, DSCC1, HNRNPC, BCCIP, GAR1, SNX8, HEATR1, CCZ1, SCAF4, EIF1AX, STK17A,
IPO5, RBMX, SPC25, EPN1, XPO5, PM20D2, BCAS2, DGKI, MFHAS1, TIPIN, TOMM40, HMGB1, HS6ST1, AASDHPPT, CHEK1, DHX37, NDC1, VDAC3, PPA1, CUL1, ZWINT, FAM13B, RRP1B, PSMG1, PNPT1,
POU2F2, LARP1, UBE2C, SLC39A8, TIMM21, SF3A3, AMD1, PSMD12, PTMA, TRUB2, TGS1, SRF, TEX30, SRSF2, MIEN1, BNIP2, MRPL3, VMA21, ABHD17C, IDH3A, CORO1C, NOP58, HAX1, CBX2, NAA50,
LPCAT1, NOL10, CNBP, UTP11, NUP54, GTF2F2, GTF2A2, RBMS1, CACYBP, FASTKD5, CCNB1, NCOA5, GEMIN5, CCT3, PINX1, LRRC59, DCAF13, G3BP1, ACO2, UBE2I, TAF5L, ABCE1, NUP35, BRCC3, NUDT4

Study: GSE136204
